Organism: Homo sapiens
Source: Enrichr library HDSigDB Human 2021
Set type: gene signatures collected for Huntington's disease research
Resource: https://www.hdinhd.org/

Genes (79):
CLPX, PLAT, RFXANK, GRK5, MSANTD4, TUBGCP6, MLH3, HSD3B7, NPAS2, CAPRIN1, HDHD3, ABITRAM, LGALSL, IL4R, PDGFC, SLC45A3, INTU, USP38, NECTIN1, STRA6LP, SLC16A1, HTT, GEMIN5, DTX4, SLC16A6,
NEK4, NT5M, ZBTB5, ADAMTSL2, NSMCE3, NAA40, ITGA5, ARHGAP24, TANK, PROX1, LRIG2, IFT81, MCM4, LAD1, XTBD1, STON2, CD164, DNMT3B, MRPS2, ITPK1, ANKRD46, PLXNB1, PPP1R3C, SLC25A45, TUBB2A,
BLCAP, TUBE1, QSOX2, DDX24, SPON2, MREG, ASAP2, INSIG2, RUFY2, SMO, MAD2L2, DR1, ATRAID, CLDN1, AGPAT2, FRZB, LEPROTL1, PPARD, SLC30A10, LOXL4, TYW2, MRM2, AHR, SLC34A2, TUBB2B,
G3BP2, CX3CR1, WDR19, DEXI

Gene set: Genes Down-Regulated In The Liver Of zQ175 Neo- Mice Vs WT GSE123657
Study: GSE123657
